Organism: Homo sapiens
Source: Enrichr library LINCS L1000 Chem Pert Consensus Sigs
Set type: genes differentially expressed after treatment with a drug or compound
Resource: https://maayanlab.cloud/sigcom-lincs/#/Download

Up-regulated or higher (248):
ABCA3, ABCA8, ABCD3, ACD, ADA, ADCY3, ADCY9, ADD3, ADGRL2, ADH1B, ADH5, ADIRF, AKR7A2, AKR7A3, AMIGO2, ANO1, ANXA4, ARHGAP29, ARHGDIB, ARHGEF10, ARL5A, ARPC1B, ASNS, ASPN, ASS1,
ATP6V1D, BAD, BEX1, BHLHE41, C2CD2, C3, C4BPA, C7, CACNA2D2, CALHM2, CCT5, CD44, CD53, CD93, CEACAM7, CEP170, CFH, CLDN5, CLIC5, CMAS, CMTM6, CNDP2, COL14A1, COL16A1, COMMD8,
CPB1, CPVL, CRABP1, CRYZ, CXCL12, CXCL14, CXCL6, CYB5R2, CYBA, DAXX, DCN, DCPH1, DHRS2, DNAJA3, DPYSL2, DTX4, DUSP11, EEF1A2, EGR3, ELF5, EMP2, ENOPH1, ERGIC2, ERP44, ESR1,
ETNK1, EVI2A, FABP4, FARP1, FBLN2, FEZ1, FGFR1, FGFR2, FRMD4A, FRZB, FUT1, FUT8, FXYD3, FXYD5, FXYD6, FZD1, GABRP, GATM, GDF10, GNA15, GOLT1B, GPR137B, GSPT2, HAMP, HAPLN1,
HBB, HEG1, HILPDA, HMOX1, HOMER1, HOPX, HOXA5, HOXB6, HSD17B2, ICAM2, IFI16, IFI30, IGF1, IL17RB, IL1A, IRS1, ISLR, ITIH5, JAM3, KAZN, KCNF1, KCTD12, KLHL23, KRT7, LAMA2,
LAMP5, LCN2, LGALS3BP, LHFPL6, LMO2, LPCAT1, LPL, LPXN, LRRC17, LY6E, LY86, LYPLA1, MALL, MFAP4, MGLL, MGP, MN1, MRC2, MRPL15, MSLN, MSN, MT1E, MT1F, MT1M, MUC5B,
MX2, MYBPC1, MYOF, NAV3, NFATC3, NID1, NLGN4X, NPY1R, NR3C1, NTRK2, NUDT11, NUP85, NXT2, OASL, OGN, OXA1L, OXTR, PAXIP1, PCSK6, PDE1A, PDGFRA, PDGFRL, PDZD2, PEG3, PHLDA1,
PLAAT3, PLAC8, PLAT, PLCE1, PLIN2, PLK1, PLSCR4, PODXL, POLG2, POLR3K, PPARG, PRKD3, PROM1, PTGIS, PTN, PTPN3, PUDP, PURA, PYROXD1, RAB29, RAPGEF5, RBM34, RBP1, RFTN1, RGS10,
RGS5, RRAS2, S100A4, SAMSN1, SASH1, SCG5, SCRG1, SERPINA3, SFRP1, SGCE, SLC27A6, SLC43A3, SLIT2, SLPI, SMAD3, SOBP, SORL1, SPON2, SPRY4, SRPX, STIMATE, STK10, STK17A, SVEP1, SYNM,
TENT4A, TEX10, TFAP2C, TFF3, TFPI, THBS2, TIMM9, TJP3, TMED5, TMEM176B, TMEM243, TMT1A, TNNT1, TNS1, TPBG, TRIM22, TSC22D1, TXNDC9, VCAM1, WDTC1, WWTR1, ZCCHC24, ZFPM2

Down-regulated or lower (243):
ACACA, ACLY, ACSM3, ACTN1, ADGRE5, ADM, ALDH2, AMACR, APP, ATP5MC2, ATP8B1, BAMBI, BCR, BPHL, C1RL, CACNA1A, CAPN3, CASP2, CASP9, CCL18, CD9, CDA, CDK2AP1, CEACAM1, CEMIP,
CIAO3, CITED2, CKB, CKS2, CLC, CLCA2, CLCN3, CLEC4A, CNN3, COCH, COG7, COL18A1, COL7A1, COL9A2, CPA3, CPPED1, CRISP3, CSF2RB, CSGALNACT1, CST7, CSTA, CTNNB1, CTSZ, CXADR, CXCL10,
CXCL11, CXCL9, CYB561, CYBB, DACH1, DDX3Y, DEPTOR, DNAJC6, DPEP1, EFNB2, EIF1AY, EIF2AK3, ELOVL5, EPAS1, EPX, FADS1, FADS2, FAXDC2, FCER1A, FCGRT, FCN1, FLG, FLNA, FRAT1, FRAT2,
FYB1, GCA, GDF15, GNAS, GPATCH8, GPC4, GRB7, GSR, GZMK, HLA-A, HLA-B, HLA-DQA1, HLA-F, HMGB2, HMGCS1, HOXB13, HPS4, HSPA2, IDI1, IGFBP5, IGLL1, IL18, IL6R, IPO13, IRS2,
JAG1, JUNB, JUP, KDM5D, KLF9, KLHL2, KLHL21, KLK3, KRT5, KRT81, LEF1, LGALS2, LGR5, LITAF, LTF, MAF, MAN1A1, MAP3K5, MAP7, MBOAT7, MCTP1, MED24, MICA, MIF, MMP1,
MMP12, MMP3, MSMO1, MYB, MYCL, MYH9, NAIP, NDRG1, NEDD9, NELL2, NFATC4, NKX3-1, NME4, NOSIP, NPIPB3, NPY, NR4A3, NTS, NUSAP1, OLFM4, ORAI3, P2RY13, P4HA1, PADI4, PAK1,
PCDH9, PDE4B, PDE4D, PDP1, PER2, PERP, PFN1, PGAM1, PGAP3, PIGR, PKM, PLAU, PLVAP, PMEL, PPM1H, PPOX, PPP1R15A, PPP3CA, PRAME, PRG2, PRKCA, PRTN3, PRUNE2, PSMB8, PSMD3,
PSTPIP2, PTP4A1, QDPR, QPCT, RAB32, RALB, RAPGEF2, RASA4, RCAN1, RELB, RHOB, RNASE2, RNF167, RNF41, ROGDI, RPS4Y1, RRP12, RSRC2, RUBCNL, S100A2, SCD, SEMA3C, SERINC5, SERPINB6, SERPINI1,
SH3BP4, SLC22A3, SLC22A4, SLC25A14, SLC27A2, SLC37A4, SLC44A4, SNAP25, SOCS6, SOD2, SPINT2, SPP1, SPTBN1, SRC, SREBF1, SSX1, STK26, TADA3, TAGLN2, TARBP1, TGFBI, TGFBR2, TKTL1, TLK2, TM7SF2,
TMC5, TMPRSS2, TNC, TOPORS, TOX3, TPSAB1, TRIB2, TUBA4A, TUBB2A, TUFT1, TXNIP, TYRP1, USP7, USP9Y, YBX3, YWHAH, ZFP36L2, ZNF721

Gene list: Fipronil
